Organism: Homo sapiens
Source: Harmonizome dataset Carcinogenome Chemical Perturbation Carcinogenicity Signatures
Set type: small molecule perturbation
Association: gene-small molecule perturbation associations by differential expression of gene following small molecule perturbation
Measurement: gene expression by L1000 assay

Increased expression (15):
- CHN1 (chimerin 1)
- MYLK (myosin light chain kinase)
- PPARG (peroxisome proliferator activated receptor gamma)
- RRS1 (regulator of ribosome synthesis 1)
- NOSIP (nitric oxide synthase interacting protein)
- KLHL21 (kelch like family member 21)
- STAP2 (signal transducing adaptor family member 2)
- IKBKE (inhibitor of nuclear factor kappa B kinase subunit epsilon)
- SFTPB (surfactant protein B)
- NSDHL (NAD(P) dependent 3-beta-hydroxysteroid dehydrogenase NSDHL)
- RSU1 (Ras suppressor protein 1)
- NUDT9 (nudix hydrolase 9)
- CD40 (CD40 molecule)
- CRYBG1 (crystallin beta-gamma domain containing 1)
- KIFBP (kinesin family binding protein)

Decreased expression (22):
TARBP1, PCNA, CNDP2, CD320, PPP2R5E, ST6GALNAC2, SLC7A5, MTA1, OXA1L, FGFR4, GOLT1B, CASP7, TLR4, STAT1, HERPUD1, EXT1, DHRS7, RNF167, GTPBP8, LOC124907782, SLC35F2, NRIP1

Set: CRCGN013_HEPG2_24H:G23
piperonyl-butoxide 2.5 um perturbation at 24 h in HEPG2 (Carcinogenome)
